CB-45-VH79_0.1uM
Homo sapiens, Harmonizome dataset NIBR DRUG-seq U2OS MoA Box Gene Expression Profiles

Dose=0.1uM (Novartis)

Set type: drug perturbation
Association: gene-drug perturbation associations by differential expression of gene following drug perturbation
Measurement: gene expression by RNA-seq

Increased expression (5):
RPS15A, TMEM258, UQCRQ, ADAM18, FAU

Decreased expression (2):
- UBAP2 (ubiquitin associated protein 2)
- HMGXB4 (HMG-box containing 4)
